# BRD-K16238077

Organism: Homo sapiens
Source: Harmonizome dataset LINCS L1000 CMAP Chemical Perturbation Consensus Signatures
Set type: small molecule perturbation
Association: gene-small molecule associations by differential expression of gene following small molecule perturbation
Measurement: gene expression by L1000 assay

Increased expression (160):
APEX2, MRPL2, PSRC1, NELFB, TMEM223, NDUFAF5, VPS51, DHODH, PDSS2, SLC25A11, ERBB2, CDC7, CAMKK2, PIGV, NUCKS1, NAP1L4, C11orf68, TLE2, OPA3, TSSC4, HOXA10, MEA1, CTDSP1, ANAPC2, MACROD1,
ZBTB22, PPP4R1, FPGS, HMGN4, CCNF, ZNF580, CHRNA4, RMND5B, BRINP1, TRMT5, SPATA20, KCNC4, MPG, SMAD3, TBL3, INTS3, LATS1, ZMYM1, FAHD2A, LCMT2, FAM50B, ATPAF2, WDR13, PARL, CCDC85B,
TAGLN, BRD9, WSCD1, DALRD3, OPCML, TAX1BP3, APOA4, PIMREG, MUS81, SCAND1, POLR2H, INTS5, MAGEF1, CHKB, TMEM177, WSCD2, PATZ1, CBX3, ARL6IP4, BANF1, FBXL15, THAP7, DPM3, UMPS, TARBP2,
ZBED5, AKAP10, TCEAL1, CTCF, MMACHC, GPR45, KRAS, SARS2, PRORP, IGSF6, FADD, TOR3A, CDK10, ARB2A, CPPED1, GTPBP8, SIPA1, DCAF8, ARHGAP22, SIX2, SEMG2, ZNF692, DGCR8, COX10, THNSL1,
MCRS1, ECI1, ABHD14A, HMGN2, HPS6, C1orf216, PEX10, MRPS27, TNIP3, TM4SF20, KCNJ3, FAAP100, MLST8, ITGA8, SOAT2, DEK, DEFA5, ZBTB20, NHLRC2, STX8, LRCH3, KIF18B, EIF2B5, BIRC5, H2BC11,
TRIM3, BMERB1, PHB2, GNG13, POLD2, PRR16, C1QTNF1, TRIAP1, NUDT1, FGF5, CENPB, CDC20, PACS2, ZMYM4, RAB1B, RIMS1, POU3F4, PFDN5, ZNF248, WSB1, MRPL20, NSL1, TBCCD1, SCN1B, EGLN2,
KRTAP1-1, HBD, RASIP1, FOXM1, MEPCE, ONECUT2, DNPH1, MAP3K6, ANGPT1, NELFE

Decreased expression (180):
BAG3, HSPA6, HSPH1, BAMBI, AHSA1, MRPL18, DDIT4, IARS1, HSPA4, IQGAP1, TSC22D3, HERPUD1, DNAJA1, CANX, DNAJB4, DNAJB9, WNK1, TCP1, HSPE1, RTCA, OPTN, HSP90B1, KHDC4, HSPA5, UBE2H,
ATF3, SEC23IP, DNAJB1, RSRC2, ARHGAP32, NEDD9, PPP2CA, PDIA6, SEL1L, OSER1, SPAG9, WIPI1, KLHL21, ZFAND5, SF3B1, SEC31A, AFF1, STRN, ATP6V1C1, SIK1, NFIL3, SH3BP5, LRRC59, XBP1, TFG,
SRP14, HSPA9, TOR1B, HYOU1, AGTPBP1, HSD17B12, GPC4, HSP90AA1, NCBP1, GORASP2, CDK7, RBBP6, HMOX1, AP3B1, OSBPL1A, MIA, MKNK2, PER1, SOD1, PCNT, SH3GL3, PDXDC1, UBAP2, ISG20, CLIC4,
EIF2S2, PDZD8, HLA-E, BNIP2, UBE2B, NUDT9, P4HB, TXN, PRDX1, ELP1, SEC61B, RACK1, MBNL2, MAN2B2, PDE8A, SCD, CREG1, CDKN1A, PRNP, TOB1, EIF5, NPC1, CTNNAL1, SYNGR2, COPG1,
TPP2, MEF2A, MC5R, CD55, DYNC1H1, ATP6V1G1, RAB1A, RAPGEF2, RGS2, DAP3, RIPK2, SMARCC1, PRDX6, SCTR, NOL8, CHORDC1, GEM, AOC2, RPGR, EPRS1, TNFSF9, CACYBP, ANKS1B, UBE2A, DNAJB6,
ZNF557, AGO2, HSPA4L, SLC1A4, P4HA2, PELI1, GFPT1, ZNF207, VCP, HPSE, ABTB2, KCNE4, RABGGTB, WHRN, OSBPL9, GNRH1, ALDH2, SEC61A2, MOXD1, IKZF3, ARFGEF2, KRT2, DNAJC2, ZDHHC11, FGD6,
TARS1, MIR22HG, B3GNT2, CLCN6, IL2RG, SNRK, SQLE, TAF4B, RFC1, NAA35, GDE1, RGS10, PDCD6IP, ULBP2, ABHD4, AFF4, PNP, GLRX, TOP1, ZNF215, PDIA4, KIF13B, CCT2, MAP1LC3B, GLA,
HIBCH, SPTLC2, NQO2, NFYA, TMED10
